# Tetracycline (hydrochloride)_HS-578T

Organism: Homo sapiens
Source: Harmonizome dataset Tahoe Therapeutics Tahoe 100M Perturbation Atlas
Set type: drug perturbation
Association: gene-drug perturbation associations by differential expression of gene following drug perturbation
Measurement: gene expression by RNA-seq

Tetracycline (hydrochloride) perturbation in HS-578T cell line (Tahoe Therapeutics)

Increased expression (100):
MT2A, NDRG1, PLOD2, PDE10A, ELL2, FNDC3B, NAV2, VEGFA, STAT1, KCNMA1, MTSS1, UBR5, ENO1, RUNX1, ITGA2, TRIO, CD44, IFI6, HYOU1, DLG1, SPOCK1, KLF7, ERRFI1, NAV1, LDHA,
ANKRD12, IGFBP7, ESYT2, PPFIBP1, SMAD3, EGFR, COL6A3, BACE2, ANGPTL4, NFE2L1, LOXL2, ST3GAL1, WWOX, BNIP3L, TENT5A, HAS2, HIVEP2, PRELID2, ANO6, TGFBI, WWTR1, PTPRM, SLC41A2, SLC22A23, TBC1D10A,
EFNA5, PTPN12, SPTBN1, MXI1, HSP90AA1, ARRDC3, AGAP1, RPS12, NRIP1, NOTCH2, FTL, APP, SH3PXD2B, LRRFIP1, JARID2, PLAUR, KDM7A, RPL36, FTH1, GFPT2, HILPDA, AKAP9, ANKH, MYH9, NCOR2,
TNS1, BMP1, IMMP2L, ZMIZ1, DCAF6, ADAM19, TNFRSF10B, MAP4K4, COL6A2, SHB, ZMAT4, BCKDHB, PGM3, SPRED2, CABIN1, SRRM2, CHMP5, FLNA, UBA6, PRKCE, KALRN, DDIT4, VMP1, FAM13A, RPS17

Decreased expression (100):
IGFBP3, COL1A1, HSPA5, PABPC1, GAPDH, ADAMTS6, VIM, FBN1, ACTG1, COL1A2, CXCL8, CANX, HSP90B1, TPM4, TMSB4X, DPYD, CALD1, MAP1B, EXT1, TIMP3, RPL35A, FN1, LMAN1, UBC, AHNAK,
CALU, RRBP1, RPS6, SLC39A14, SERPINE2, EIF1, CADM1, HYCC1, TMEM158, IER3, HMGA2, RAB2A, QKI, MARCKS, DSTN, CDH13, DST, MAP4, NAMPT, YBX1, TRPS1, P4HA2, PALLD, CAVIN1, WASF2,
HMCN1, RBMS3, RBM39, PPP2R2A, GNB1, TPM2, CMSS1, TTC3, NKAIN3, COPB2, POTEF, SEMA5A, LPP, GOLGB1, TSC22D2, RPL8, CCND1, ALCAM, KCTD9, ARFGAP3, AP3B1, HDLBP, FSTL1, BIRC6, ZFAND3,
EPS8, GLG1, ANKRD11, ANTXR2, EEF2, TRAM1, INHBA, CDH2, PIEZO2, MAP1LC3B, MT1X, ZFPM2, TPM1, IL6ST, GARS1, GNL3, FXR1, FOXP1, PDLIM5, IRF1, THY1, LOX, SRGAP1, GOLGA4, GLIS3
